Organism: Homo sapiens
Source: Harmonizome dataset Carcinogenome Chemical Perturbation Carcinogenicity Signatures
Set type: small molecule perturbation
Association: gene-small molecule perturbation associations by differential expression of gene following small molecule perturbation
Measurement: gene expression by L1000 assay

Increased expression (46):
ABHD6 SNAP25 DNAJB2 WIF1 SSBP2 TSEN2 ANO10 CHAC1 NFATC3 NEFM UBQLN2 SH3BP5 STMN2 COMP SYN1 SV2B SLC12A5 HOOK2 SYP INA SH3GL2 PER3 GABRG2 LBP AP3B2
BEX2 SHMT1 ACTL6B CHI3L1 RNF39 DOCK3 ADGRG2 FAM107A GABRA1 RTL8A LPCAT3 TAGLN3 NSG2 ZIC1 TEX11 SULT4A1 SNCB ATP1A3 CACNA2D2 MFAP4 TCEAL9

Decreased expression (16):
NGRN IARS2 VDAC1 XPNPEP1 MSMO1 CAB39 SCYL3 ATP6V0B RPS6KC1 CIAPIN1 CHSY1 TIMP1 AREL1 LDHC BTN2A1 WDR26

Gene set: CRCGN015_MCF10A.WT.HP_24H:D18
n-butyl chloride 11.44 um perturbation at 24 h in MCF10A.WT.HP (Carcinogenome)
